BRD-K36354764_-666_HEPG2_6.0_h_10.0_um
Homo sapiens, Harmonizome dataset LINCS L1000 CMAP Signatures of Differentially Expressed Genes for Small Molecules

Set type: small molecule perturbation
Association: gene-small molecule associations by differential expression of gene following small molecule perturbation
Measurement: gene expression by L1000 assay

Increased expression (75):
1060P11.3, ABCB6, ADM, AKR1B10, AKR1C1, AKR1C2, ANKRD10, ATF3, BAG2, BAG3, BTN3A2, CA2, CALML3, CHIC2, CLTC, COL15A1, COL1A1, COL6A1, CXCL10, CXCL11, CXCL9, DDIT4, DNAJB1, DRC9, DST,
DUSP2, DUSP22, EGR1, EGR3, FCGR1BP, FMOD, FOSL1, G6PD, GALNT12, GARRE1, GBP1, GCLC, GCLM, GSAP, HMOX1, HSP90AB1, HSPA1A, HSPA6, HTATIP2, IFRD1, IKZF1, ISLR, ITGA6, KIFAP3, KRT6A,
KRT6B, KYNU, ME1, NQO1, NT5E, OPN3, PAN2, PDE4DIP, PITX1, PLPP3, PRKCH, PSMD10, RAB4A, RCAN1, SATB2, SCPEP1, SERPINE1, SFN, SLC7A11, STX1A, TIAM1, TSKU, TTN, TXNRD1, VEGFA

Decreased expression (41):
ADH1B ADIRF AMIGO2 ATP6V0E1 CARMIL1 CD36 CDC27 DCK DHRS2 EIF4G1 G0S2 G3BP1 H4C3 HBB HOXC10 HOXC6 IFITM1 IL1R1 IQGAP1 JADE2 LRRC41 LYZ MAOA MPO PIP
PRKACB PRPF4 PTGDS RAB11FIP1 RGS13 RPS11 SLC5A6 SORL1 SST TBC1D9 TFPI2 TGFBR2 THBS1 TOP1 WASF1 YWHAB
